Organism: Homo sapiens
Source: Harmonizome dataset Tahoe Therapeutics Tahoe 100M Perturbation Atlas
Set type: drug perturbation
Association: gene-drug perturbation associations by differential expression of gene following drug perturbation
Measurement: gene expression by RNA-seq

Increased expression (100):
HSP90AB1, HSPA5, UBC, RPS27A, HSP90B1, EEF2, MCL1, TM4SF1, IER3, WAC, PITPNC1, EIF1, ASPH, ZFAND3, SMOC1, RBM39, AHNAK, PLOD2, ZSWIM6, SAMD4A, ELL2, CALU, RPS4Y1, BRD2, SFPQ,
NPM1, ARIH1, DYNC1H1, HIVEP2, TMSB10, EIF4A2, DOCK5, NFAT5, HSPA8, FAM107B, FUS, DNAJC5, PCBP2, EIF4A1, DSCAM, APP, CALR, UBAP2L, LDHA, POLR2A, HNRNPA2B1, MYOF, MACF1, RPS12, CRIM1,
GBE1, RICTOR, CFLAR, UBR5, PM20D1, HNRNPH1, FLNA, EIF3B, HNRNPC, TPM3, SOD2, COPA, SPDYA, TRA2A, UBASH3B, CUL3, TOP1, TBC1D8, MARCHF6, HNRNPH3, APLP2, ITGB1, RABGEF1, BMP6, KDM3A,
RAB1A, RPS3, PPP6R3, NAP1L1, NUMB, HSPA9, HNRNPU, MT2A, FMNL2, NCKAP1, STC1, SNRNP200, AGAP1, INTS6, P4HB, FNDC3B, LRCH3, JUN, NIPBL, PPP1R15A, PSMD14, GALNT2, GLG1, COG5, IFRD1

Decreased expression (100):
- TXNRD1 (thioredoxin reductase 1)
- GRAMD1B (GRAM domain containing 1B)
- IGF2 (insulin like growth factor 2)
- HSP90AA1 (heat shock protein 90 alpha family class A member 1)
- ROBO2 (roundabout guidance receptor 2)
- VIM (vimentin)
- TFPI2 (tissue factor pathway inhibitor 2)
- RPS6 (ribosomal protein S6)
- THSD4 (thrombospondin type 1 domain containing 4)
- TOP2A (DNA topoisomerase II alpha)
- FTH1 (ferritin heavy chain 1)
- BICC1 (BicC family RNA binding protein 1)
- MAP1B (microtubule associated protein 1B)
- NQO1 (NAD(P)H quinone dehydrogenase 1)
- MKI67 (marker of proliferation Ki-67)
- SEMA3A (semaphorin 3A)
- HDAC9 (histone deacetylase 9)
- AK1 (adenylate kinase 1)
- PRR16 (proline rich 16)
- BIRC3 (baculoviral IAP repeat containing 3)
- LGALS1 (galectin 1)
- BABAM2 (BRISC and BRCA1 A complex member 2)
- TPM4 (tropomyosin 4)
- PFN1 (profilin 1)
- PABPC1 (poly(A) binding protein cytoplasmic 1)
- S100A6 (S100 calcium binding protein A6)
- NRG1 (neuregulin 1)
- RPS21 (ribosomal protein S21)
- CITED2 (Cbp/p300 interacting transactivator with ED-rich tail 2)
- PSMA7 (proteasome 20S subunit alpha 7)
- RPLP1 (ribosomal protein lateral stalk subunit P1)
- KPNB1 (karyopherin subunit beta 1)
- RPL35A (ribosomal protein L35a)
- NCEH1 (neutral cholesterol ester hydrolase 1)
- NEBL (nebulette)
- NAV3 (neuron navigator 3)
- P3H2 (prolyl 3-hydroxylase 2)
- SRGN (serglycin)
- RAD51B (RAD51 paralog B)
- TUBB (tubulin beta class I)
- SERF2 (small EDRK-rich factor 2)
- EFNA5 (ephrin A5)
- EGR1 (early growth response 1)
- IGFBP4 (insulin like growth factor binding protein 4)
- HMGA1 (high mobility group AT-hook 1)
- KCNQ5 (potassium voltage-gated channel subfamily Q member 5)
- DCLK2 (doublecortin like kinase 2)
- PAWR (pro-apoptotic WT1 regulator)
- CENPF (centromere protein F)
- NUCKS1 (nuclear casein kinase and cyclin dependent kinase substrate 1)
- MAP1LC3B (microtubule associated protein 1 light chain 3 beta)
- ZNF804A (zinc finger protein 804A)
- ZBTB20 (zinc finger and BTB domain containing 20)
- DST (dystonin)
- SRGAP1 (SLIT-ROBO Rho GTPase activating protein 1)
- VASP (vasodilator stimulated phosphoprotein)
- ZC3HAV1 (zinc finger CCCH-type containing, antiviral 1)
- ARPC2 (actin related protein 2/3 complex subunit 2)
- CDK2AP2 (cyclin dependent kinase 2 associated protein 2)
- IFIT2 (interferon induced protein with tetratricopeptide repeats 2)
- APBB2 (amyloid beta precursor protein binding family B member 2)
- TAGLN2 (transgelin 2)
- HMGB1 (high mobility group box 1)
- PTEN (phosphatase and tensin homolog)
- YWHAZ (tyrosine 3-monooxygenase/tryptophan 5-monooxygenase activation protein zeta)
- PA2G4 (proliferation-associated 2G4)
- CXCL8 (C-X-C motif chemokine ligand 8)
- RPS14 (ribosomal protein S14)
- DLGAP5 (DLG associated protein 5)
- PTPN12 (protein tyrosine phosphatase non-receptor type 12)
- GNAS (GNAS complex locus)
- ECT2 (epithelial cell transforming 2)
- CNRIP1 (cannabinoid receptor interacting protein 1)
- TPX2 (TPX2 microtubule nucleation factor)
- CBX5 (chromobox 5)
- FCHSD2 (FCH and double SH3 domains 2)
- CYP1B1 (cytochrome P450 family 1 subfamily B member 1)
- ARHGAP29 (Rho GTPase activating protein 29)
- SRBD1 (S1 RNA binding domain 1)
- RIN2 (Ras and Rab interactor 2)
- DARS1 (aspartyl-tRNA synthetase 1)
- MYADM (myeloid associated differentiation marker)
- PSMD7 (proteasome 26S subunit, non-ATPase 7)
- NRP1 (neuropilin 1)
- MTHFD2L (methylenetetrahydrofolate dehydrogenase (NADP+ dependent) 2 like)
- UTRN (utrophin)
- SLC7A11 (solute carrier family 7 member 11)
- HP1BP3 (heterochromatin protein 1 binding protein 3)
- TANGO6 (transport and golgi organization 6 homolog)
- JMJD1C (jumonji domain containing 1C)
- PALS1 (protein associated with LIN7 1, MAGUK p55 family member)
- NSUN6 (NOP2/Sun RNA methyltransferase 6)
- SERPINE2 (serpin family E member 2)
- SOX4 (SRY-box transcription factor 4)
- KLF7 (KLF transcription factor 7)
- TBC1D19 (TBC1 domain family member 19)
- ATP5F1E (ATP synthase F1 subunit epsilon)
- POTEF (POTE ankyrin domain family member F)
- S100A11 (S100 calcium binding protein A11)
- SVIL (supervillin)

Set: Ropivacaine (hydrochloride monohydrate)_NCI-H2030
Ropivacaine (hydrochloride monohydrate) perturbation in NCI-H2030 cell line (Tahoe Therapeutics)
